Organism: Homo sapiens
Source: BioGRID ORCS
Library: Toronto Knockout version 3 (TKOv3) (CRISPRn, knockout, Cas9)
Format: Pool, positive and negative selection
Genes scored: 17380
Analysis: DrugZ
Hit criterion: Score.1 (Z-score) < -3.0 OR Score.1 (Z-score) > 6.0
Study: Olivieri M (2020), PMID 32649862

Hits (140):
- CYB5R4 (cytochrome b5 reductase 4): Z-score -18
- PTPA (protein phosphatase 2 phosphatase activator): Z-score -16.1
- DSCC1 (DNA replication and sister chromatid cohesion 1): Z-score -15.9
- XRCC1 (X-ray repair cross complementing 1): Z-score -15.5
- EME1 (essential meiotic structure-specific endonuclease 1): Z-score -15.3
- ATM (ATM serine/threonine kinase): Z-score -15
- TIPRL (TOR signaling pathway regulator): Z-score -14.2
- AUNIP (aurora kinase A and ninein interacting protein): Z-score -14
- PARP1 (poly(ADP-ribose) polymerase 1): Z-score -13.7
- ANAPC15 (anaphase promoting complex subunit 15): Z-score -12.6
- CHTF8 (chromosome transmission fidelity factor 8): Z-score -11.8
- MUS81 (MUS81 structure-specific endonuclease subunit): Z-score -11.8
- TDP1 (tyrosyl-DNA phosphodiesterase 1): Z-score -11
- NBN (nibrin): Z-score -9.8
- POLE3 (DNA polymerase epsilon 3, accessory subunit): Z-score -8.87
- TRIP12 (thyroid hormone receptor interactor 12): Z-score -8.59
- POLE4 (DNA polymerase epsilon 4, accessory subunit): Z-score -8.59
- STAG2 (STAG2 cohesin complex component): Z-score -8.55
- DDX11 (DEAD/H-box helicase 11): Z-score -8.38
- HAPSTR1 (HUWE1 associated protein modifying stress responses): Z-score -8.11
- CCNC (cyclin C): Z-score -7.64
- KDM8 (lysine demethylase 8 (putative)): Z-score -7.57
- RAD51B (RAD51 paralog B): Z-score -7.46
- FOXM1 (forkhead box M1): Z-score -7.34
- PAXIP1 (PAX interacting protein 1): Z-score -7.24
- USP37 (ubiquitin specific peptidase 37): Z-score -6.85
- CAB39 (calcium binding protein 39): Z-score -6.81
- RAD54L (RAD54 like): Z-score -6.78
- UBA3 (ubiquitin like modifier activating enzyme 3): Z-score -6.7
- FZR1 (fizzy and cell division cycle 20 related 1): Z-score -6.67
- SMARCD1 (SWI/SNF related BAF chromatin remodeling complex subunit D1): Z-score -6.34
- RNASEH2A (ribonuclease H2 subunit A): Z-score -6.29
- DRAP1 (DR1 associated protein 1): Z-score -6.25
- CDC25B (cell division cycle 25B): Z-score -6.17
- HIRA (histone cell cycle regulator): Z-score -6.06
- ESCO1 (establishment of sister chromatid cohesion N-acetyltransferase 1): Z-score -6
- BTAF1 (B-TFIID TATA-box binding protein associated factor 1): Z-score -5.84
- RNF8 (ring finger protein 8): Z-score -5.79
- RPRD1B (regulation of nuclear pre-mRNA domain containing 1B): Z-score -5.75
- RAD51D (RAD51 paralog D): Z-score -5.73
- PDS5B (PDS5 cohesin associated factor B): Z-score -5.67
- SFR1 (SWI5 dependent homologous recombination repair protein 1): Z-score -5.66
- HUWE1 (HECT, UBA and WWE domain containing E3 ubiquitin protein ligase 1): Z-score -5.59
- DBF4 (DBF4-CDC7 kinase regulatory subunit): Z-score -5.56
- FAAP24 (FA core complex associated protein 24): Z-score -5.52
- NAA30 (N-alpha-acetyltransferase 30, NatC catalytic subunit): Z-score -5.27
- FANCM (FA complementation group M): Z-score -5.23
- PNKP (polynucleotide kinase 3'-phosphatase): Z-score -5.19
- OTUD5 (OTU deubiquitinase 5): Z-score -5.19
- SMAD4 (SMAD family member 4): Z-score -5.15
- RNASEH2B (ribonuclease H2 subunit B): Z-score -5.14
- PALB2 (partner and localizer of BRCA2): Z-score -5.08
- UBE2M (ubiquitin conjugating enzyme E2 M): Z-score -5.07
- NAA50 (N-alpha-acetyltransferase 50, NatE catalytic subunit): Z-score -5.04
- CNOT2 (CCR4-NOT transcription complex subunit 2): Z-score -5.03
- UBE2L3 (ubiquitin conjugating enzyme E2 L3): Z-score -5
- LIN37 (lin-37 DREAM MuvB core complex component): Z-score -4.96
- MSH6 (mutS homolog 6): Z-score -4.8
- XRCC2 (X-ray repair cross complementing 2): Z-score -4.74
- ZC3H7A (zinc finger CCCH-type containing 7A): Z-score -4.69
- CUL3 (cullin 3): Z-score -4.55
- H2AX (H2A.X variant histone): Z-score -4.52
- BRCA1 (BRCA1 DNA repair associated): Z-score -4.46
- MSH2 (mutS homolog 2): Z-score -4.4
- AIP (AHR interacting HSP90 co-chaperone): Z-score -4.38
- SIRT6 (sirtuin 6): Z-score -4.35
- DYRK1A (dual specificity tyrosine phosphorylation regulated kinase 1A): Z-score -4.35
- MAU2 (MAU2 sister chromatid cohesion factor): Z-score -4.34
- ESCO2 (establishment of sister chromatid cohesion N-acetyltransferase 2): Z-score -4.34
- NASP (nuclear autoantigenic sperm protein): Z-score -4.31
- FAAP100 (FA core complex associated protein 100): Z-score -4.3
- TOPBP1 (DNA topoisomerase II binding protein 1): Z-score -4.27
- VPS39 (VPS39 subunit of HOPS complex): Z-score -4.27
- DNTTIP1 (deoxynucleotidyltransferase terminal interacting protein 1): Z-score -4.26
- TADA1 (transcriptional adaptor 1): Z-score -4.22
- CTDSPL2 (CTD small phosphatase like 2): Z-score -4.22
- PSMC3IP (PSMC3 interacting protein): Z-score -4.19
- CIP2A (cellular inhibitor of PP2A): Z-score -4.17
- TRAIP (TRAF interacting protein): Z-score -4.13
- EIF4E2 (eukaryotic translation initiation factor 4E family member 2): Z-score -4.12
- SKA2 (spindle and kinetochore associated complex subunit 2): Z-score -4.11
- PPP1R8 (protein phosphatase 1 regulatory subunit 8): Z-score -4.1
- LMNB1 (lamin B1): Z-score -4.09
- DNAJC8 (DnaJ heat shock protein family (Hsp40) member C8): Z-score -4.09
- EDC3 (enhancer of mRNA decapping 3): Z-score -4.08
- HDGFL2 (HDGF like 2): Z-score -3.97
- UBE2C (ubiquitin conjugating enzyme E2 C): Z-score -3.96
- ZFX (zinc finger protein X-linked): Z-score -3.91
- DAPK3 (death associated protein kinase 3): Z-score -3.87
- STAG1 (STAG1 cohesin complex component): Z-score -3.86
- AMBRA1 (autophagy and beclin 1 regulator 1): Z-score -3.83
- PPIL2 (peptidylprolyl isomerase like 2): Z-score -3.81
- CENPX (centromere protein X): Z-score -3.8
- RPRD2 (regulation of nuclear pre-mRNA domain containing 2): Z-score -3.78
- PCBP1 (poly(rC) binding protein 1): Z-score -3.74
- FANCG (FA complementation group G): Z-score -3.68
- ATR (ATR checkpoint kinase): Z-score -3.66
- PPP4C (protein phosphatase 4 catalytic subunit): Z-score -3.64
- TXNDC17 (thioredoxin domain containing 17): Z-score -3.61
- BARD1 (BRCA1 associated RING domain 1): Z-score -3.59
- TRIM33 (tripartite motif containing 33): Z-score -3.58
- DUT (deoxyuridine triphosphatase): Z-score -3.54
- PAWR (pro-apoptotic WT1 regulator): Z-score -3.54
- MRE11 (MRE11 double strand break repair nuclease): Z-score -3.53
- PHF12 (PHD finger protein 12): Z-score -3.48
- MDC1 (mediator of DNA damage checkpoint 1): Z-score -3.42
- SRSF6 (serine and arginine rich splicing factor 6): Z-score -3.41
- CPSF4 (cleavage and polyadenylation specific factor 4): Z-score -3.36
- TAF3 (TATA-box binding protein associated factor 3): Z-score -3.36
- ZFYVE19 (zinc finger FYVE-type containing 19): Z-score -3.36
- CCS (copper chaperone for superoxide dismutase): Z-score -3.34
- PAGR1 (PAXIP1 associated glutamate rich protein 1): Z-score -3.34
- ORC6 (origin recognition complex subunit 6): Z-score -3.34
- UBE2F (ubiquitin conjugating enzyme E2 F (putative)): Z-score -3.32
- XRN1 (5'-3' exoribonuclease 1): Z-score -3.29
- ROCK2 (Rho associated coiled-coil containing protein kinase 2): Z-score -3.29
- DHX9 (DExH-box helicase 9): Z-score -3.28
- CAND1 (cullin associated and neddylation dissociated 1): Z-score -3.28
- FANCF (FA complementation group F): Z-score -3.27
- BRCA2 (BRCA2 DNA repair associated): Z-score -3.26
- DPY19L2 (dpy-19 like 2): Z-score -3.25
- FEN1 (flap structure-specific endonuclease 1): Z-score -3.25
- DYNC1LI2 (dynein cytoplasmic 1 light intermediate chain 2): Z-score -3.23
- MCM6 (minichromosome maintenance complex component 6): Z-score -3.22
- BRD9 (bromodomain containing 9): Z-score -3.21
- COPS8 (COP9 signalosome subunit 8): Z-score -3.2
- NAA25 (N-alpha-acetyltransferase 25, NatB auxiliary subunit): Z-score -3.19
- ELAVL1 (ELAV like RNA binding protein 1): Z-score -3.16
- HERC4 (HECT and RLD domain containing E3 ubiquitin protein ligase 4): Z-score -3.13
- CHTF18 (chromosome transmission fidelity factor 18): Z-score -3.12
- RAD51AP1 (RAD51 associated protein 1): Z-score -3.11
- CDK12 (cyclin dependent kinase 12): Z-score -3.1
- RTEL1 (regulator of telomere elongation helicase 1): Z-score -3.08
- NAE1 (NEDD8 activating enzyme E1 subunit 1): Z-score -3.07
- SGO2 (shugoshin 2): Z-score -3.07
- JMJD6 (jumonji domain containing 6, arginine demethylase and lysine hydroxylase): Z-score -3.05
- MORF4L1 (mortality factor 4 like 1): Z-score -3.05
- ANAPC13 (anaphase promoting complex subunit 13): Z-score -3.04
- ZSWIM7 (zinc finger SWIM-type containing 7): Z-score -3.04
- WNK1 (WNK lysine deficient protein kinase 1): Z-score -3.02

Screen: Increased/decreased drug resistance in hTERT-RPE1, Camptothecin-2 6.0 nM
KO of genes with a negative Z-score confers sensitivity to drug KO of genes with a positive Z-score confers resistance to drug
Cells: hTERT-RPE1 (Retinal Pigment Epithelium Cell Line)
Setup: Drug Exposure, 18 Days, Camptothecin-2 6.0 nM
Phenotype: response to chemicals
